Organism: Homo sapiens
Source: Enrichr library LINCS L1000 CRISPR KO Consensus Sigs
Set type: genes differentially expressed after knockdown, knockout, mutation or overexpression of the named gene
Resource: https://maayanlab.cloud/sigcom-lincs/#/Download

Up-regulated or higher (249):
PNRC1, RSL1D1, PCBP2, HERC5, SFRP4, PTER, HUWE1, MAOB, AEBP1, CRK, SPAG7, DCT, TRAM1, KLK7, FZD7, SMAD1, NT5E, CPS1, CAV2, ABHD11, ARG1, TENM4, CHN2, SORBS2, EIF5A,
HDDC2, AKR1C2, CWH43, TRIB2, GREB1, KLF6, PPP2R5A, FAIM, CCNF, GK, CCNG1, HMGB1, AK4, IFIT1, RBM3, CTNNAL1, AKAP12, NCAPD2, CCL2, ADIRF, PDZRN3, VCAM1, TEX30, COG7, COL1A2,
NPRL2, NPR3, CLIC2, KLK2, TSPAN8, CKB, IGFBP2, PABPC4, CLU, BMP2, GATA3, PCOLCE2, RBBP8, RFC2, AGT, TMPRSS2, BFAR, NKX3-1, TMEM243, COL6A3, MTUS1, MITF, DHRS2, PEG10, CSGALNACT1,
TRAF3IP2, DRC9, LTF, EGFR, CEACAM1, MAGEA3, ALDH1A2, CLDN3, EIF4G1, FHL1, COL3A1, IL32, CADPS2, TKT, MXRA7, IGF1, PLPP3, USP14, KIF14, SCN3A, UBE2I, KRT23, EFHD1, IL6ST, CERK,
COLEC11, TUBG1, SPP1, IRAK1, CITED2, SOBP, TFPI2, CPE, PLA2G2A, CDC20, LEPROT, RHOB, CCL18, RPP38, NDUFV2, BAMBI, SLC4A4, IARS2, GATA4, SDC2, CAPN3, IMPDH2, IGLL1, PTGIS, CDA,
DLK1, PEG3, SCGB1D2, ID4, DNM1L, FUCA1, WT1, SOX9, SLC27A6, KRAS, NUP107, ADCY9, EPHA4, GULP1, RIMS3, BACE2, SRPRA, CCND1, HBB, ERAP2, TWIST1, ABCB6, EIF2S3, CNN1, SEMA3C,
COL6A2, HLF, PIP, SLPI, BICC1, MMP1, KLK3, ABAT, AUTS2, IGFBP5, TRIM29, TACSTD2, XPO7, TLE4, CD74, GMPR, NNT, DMD, RRAGD, ALB, IL10RB, MAGEA6, KRT17, NPM1, PSCA,
MPP1, CAPZB, MAGT1, CCDC81, SLC2A5, MET, SLC25A13, IQGAP2, GATM, DNAJA3, DNTT, BTG2, NUPR1, CHMP6, CNOT7, MMP7, ORC1, LAPTM5, PON3, OXTR, RAB14, RHOBTB3, EZR, PLA2G7, ENPP1,
TARP, WASL, GAREM1, G6PD, VAMP8, REEP5, CAVIN1, DEPP1, KDM5A, ANPEP, GNA11, BNC2, GOLM1, LAMP5, PLAAT3, KLF2, LGALS3BP, ADCY2, VPREB1, HSPA1A, NNMT, DKK1, COL5A1, ARHGAP6, IL13RA2,
KRT7, PCP4, ADAMTS5, TENM3, NSG1, CPM, AKAP1, HNMT, SFN, PRSS21, HPGD, TLE1, DEFB1, FCGBP, RAB21, PDE4B, STON1, MID1, PLAAT4, SULF1, CA12, CCL8, SCAF11, AZGP1

Down-regulated or lower (242):
ABCC5, ABHD4, ACKR3, ACSL1, ADAT1, ADGRF5, AGTR1, AHNAK, ALCAM, ANKRD11, ANOS1, ANXA1, APH1A, APIP, ARAP3, AREG, ARHGEF40, ARID4B, ATAD2B, ATP1A2, ATP6V0D1, ATP8B1, ATXN1, AVL9, AZU1,
BAX, BEX1, BEX3, CA2, CCL20, CCN1, CCNL1, CD302, CD46, CD55, CDK17, CEACAM5, CEACAM7, CELSR1, CEPT1, CLCN4, CLDN5, CLDND1, CLEC11A, CLIC5, COL21A1, CPA3, CRIP2, CSRP2, CST3,
CTNNA1, CTSH, CXADR, CXCL14, CXCL8, CYCS, DACH1, DEGS1, DKK3, DLC1, DNAJB2, DNAJC12, DNAJC6, DOCK4, DPY19L1, DST, DUSP6, ECM1, ECT2, EDN1, EFNA1, EGR1, EIF4E2, EMP1, ENPP4,
EPB41L3, EPHA2, F2R, F2RL1, F3, FABP5, FADS1, FADS2, FBN2, FBXO3, FNBP1L, FRYL, FRZB, FUT8, FZD2, FZD6, GABBR1, GALC, GEM, GLRB, GMFB, GPER1, GPM6A, GRIA2, GRN,
GSAP, GSTA4, GSTP1, HCLS1, HDAC9, HLA-DOB, HMGCR, HNRNPA0, HNRNPH1, HOMER3, HSPA13, IL13RA1, IRF8, ITGAV, ITM2C, ITPRID2, JAG1, JMJD1C, KAT2B, KAT6B, KBTBD11, KDM6A, KDR, KLF10, KMO,
KRT13, LEFTY1, LGALS1, LHFPL6, LPIN1, LRP4, LSM5, MAFB, MAN2A1, MAOA, MAP4K5, MCL1, MDK, ME1, MFAP2, MFAP4, MGLL, MOAP1, MRPL33, MT1E, MT1F, MT1HL1, MT1M, MT1X, MX2,
MYO6, NDRG1, NELL2, NETO2, NFASC, NOTCH1, NOTCH2, NOTCH3, NPY1R, NREP, NT5DC2, NTS, NUP58, PADI2, PCCB, PDHX, PDZD2, PELI1, PFKL, PGAP1, PKP1, PLAT, PLAU, PLS3, PNMA2,
PODXL, POLE2, PRKCB, PSMD10, PTBP2, PXDC1, QKI, RALYL, RAMP1, RBM4, RGCC, RGS5, RHOC, RNASE2, RNF43, RPS6KA2, RTN1, S100P, SCPEP1, SDC1, SELENBP1, SERPINB9, SERTAD2, SGCB, SH2B3,
SH3YL1, SHB, SLC12A2, SLC19A2, SLC20A1, SLC25A24, SLC25A36, SLTM, SOX10, SOX11, SPEN, SPRY4, STAU2, SUMO3, SYBU, TAC1, TBC1D9, TBC1D9B, TCN1, TDG, TEK, TFF3, TFRC, TGFBI, TIMELESS,
TOB1, TRAPPC10, TRIM2, TSPAN13, TUBA1A, TUBB6, UBR7, UVRAG, VCPKMT, VEGFA, VPS13C, WDR47, XPNPEP1, XYLT1, ZMYM2, ZNF529, ZNF589

Gene set: PHKB
